# Mdux Dux4 Mervl Hervl GSE85627 3

Organism: Mus musculus
Source: Enrichr library RNAseq Automatic GEO Signatures Mouse
Set type: genes differentially expressed between conditions of a GEO RNA-seq study

Up-regulated or higher (250):
Abcb5 Dcc AC125149.3 AC133095.1 AC140365.1 AC163611.1 AC168977.1 Adgrl3 AF067061 AF067063 Alyreffm13 Alyreffm14 Alyreffm15 Alyreffm16 Alyreffm17 Alyreffm4 Alyreffm5 Amd2 Ankrd22 Antxr1 Apol7b Aqr Arg2 Arhgap8 Arsk
Atp6v0c-ps2 Atpsckmt BC080695 BC147527 C130073F10Rik Cacna1s Calhm3 Cpb2 Cd209c Cdc5lrt5 Cdc5lrt6 Cdc5lrt9 Cep57l1 Chrm3 Ciart Csrnp3 Ctf2 Cwc22 Cwc22rt1 Cwc22rt2 Cwc22rt4 Cwc22rt5 Cwc22rt6 Cwc22rt7 Dact3
Dcdc2c Ddit4l Ddr2 Dennd10 Dennd4c Dhtkd1 Dhx33 Dock9 Dppa2 Dppa3 Dst Echdc3 Eif1ad10 Eif1ad13 Eif1ad15 Eif1ad19 Eif1ad3 Eif1ad4 Eif1ad5 Eif1ad6 Eif1ad7 Eif1ad8 Eif4a3l1 Eif4a3l2 Elof1
Epm2a Ercc4 Etv3 Fam124a Fbxo15 Fbxo34 Fgf1 Gabra1 Glrx Glrx2 Gm10123 Gm10653 Gm11543 Gm11784 Gm12183 Gm12191 Gm12790 Gm13228 Gm13360 Gm13498 Gm15280 Gm15455 GM15662 Gm16478 GM17615
Gm18765 GM21293 Gm21358 Gm21542 Gm4332 Gm44821 Gm4782 Gm4971 Gm5117 Gm5541 Gm5576 Gm5590 Gm5641 Gm5837 Gm5939 Gm5989 Gm6189 Gm7104 Gm7957 Gm8038 Gm9113 Gm9121 Gm9343 Gpbp1l1 Hspa1a
Iars1 Ift70b Igfbp3 Inpp4b Krit1 Lair1 Lgals4 Limch1 Lmx1a Lonp2 Lonrf3 Lrrn4 Map1b Mbd5 Mcm9 Mecom Mef2d Mgll Mplkipl1 mt-Co2 mt-Nd4 mt-Nd4l Naf1 Nat8f2 Nelfa
Neto2 Obox4-ps19 Obox4-ps20 Obox4-ps21 Obox4-ps28 Or2y7 Os9 P4ha2 Pclo Pdgfrl Peds1 Pemt Pgcka1 Pglyrp1 Phf11a Popdc3 Ppil4 Pramel16 Pramel17 Pramel18 Pramel19 Pramel31 Pramel36 Pramel49 Pramel6
Pramel7 Prex2 Prkch Prkcq Psg16 Ptprg R3hdm2 Rdh1 Ric3 Rimklb Robo1 RP24-351P7.8 RP24-560O24.2 Rpia Rpl31-ps8 Rps12 Rxra Scamp1 Senp7 Serpinb8 Sh3kbp1 Slc16a6 Slc25a20 Slc27a2 Sms-ps
Sp110 Sp110-ps1 Sp140 Sp140l2 Spesp1 Spopfm1 Spopfm2 Spopfm3 Spz1 Stox1 Tacr3 Tbc1d12 Tcstv1a Tcstv1b Tcstv2b Tcstv2c Tcstv3 Tcstv5a Tcstv6a Tdpoz3 Tdpoz4 Tdpoz8 Tfcp2 Tmem72 Tmem92
Tnfrsf22 Trak2 Trim75 Tsen2 Uap1 Uba52rt Ubtfl1 Usp17la Usp17lb Usp17lc Usp17ld Usp17le Uty Zfp352 Zfp51 Zfp516 Zfp560 Zfp809 Zmiz1 Zscan4a Zscan4b Zscan4c Zscan4d Zscan4e Zscan4f

Down-regulated or lower (250):
2210418O10Rik, Abce1, Actb, Ahcy, Ahnak, Ahnak2, Ak1, Akap19, Alpk2, Alyref, Arhgap5, Arhgef40, Bloc1s2-ps, C77370, Cbfa2t2-ps1, Cbx3-ps6, Ccdc107, Ccnd1, Cdk2ap1rt, Churc1, Csde1, Dapk1, Def6, Dennd1b, Dffb,
Dido1, Dnajc6, Dse, Eef1akmt2, Epha4, Ets2, F2r, Fam169a, Fbxo22, Fgf4, Fzd5, Gdf3, Get1, Gm10259, Gm10323, Gm10356, Gm11223, GM11518, Gm11977, Gm12254, Gm12669, Gm12696, Gm12715, Gm13365, Gm13453,
Gm13461, Gm14017, Gm14094, Gm14176, Gm14325, Gm14399, Gm14403, Gm14412, Gm15427, Gm15452, Gm15542, Gm15645, Gm15772, Gm17771, Gm2004, Gm20479, GM20503, Gm20657, Gm20662, Gm21596, Gm28437, Gm28539, Gm3470, Gm3508, Gm35106,
Gm4374, Gm4631, Gm5148, Gm5254, Gm5288, Gm5575, Gm5687, Gm5776, Gm5828, Gm6039, Gm6123, Gm6158, Gm6445, Gm6750, Gm7899, Gm8141, Gm8355, Gm8494, Gm8797, Gm8935, Gm9022, Gm9794, Gm9892, Golm1, H1f1,
H1f2, H1f3, H1f4, H1f5, H2ac10, H2ac11, H2ac12, H2ac13, H2ac15, H2ac18, H2ac19, H2ac20, H2ac21, H2ac22, H2ac23, H2ac25, H2ac4, H2ac5-ps, H2ac6, H2bc18, H2bc3, H2bc6, H2bc7, H2bc8, H3c1,
H3c13, H3c15, H3c2, H3c4, H3c6, H3c7, H3c8, H4c1, H4c14, H4c16, H4c17, H4c2, H4c3, H4c4, H4c6, H4c8, HIST1H2AP, Ildr1, Ing5, Irf2bp2, Itpk1, Kank2, Kat2b, Kbtbd11, Lama1,
Lbhd1, Lin28a, Lrrc34, Ly75, Manba, Map4k3, Mmrn2, Mras, Mrpl23, Msh6, Msi2, Mt1, Mtcl3, Myo10, Myo1f, Ndufa11b, Nphs1, Nt5e, Ntn1, Nudt3, Pakap, Pdk1, Plekha2, Plekha3, Ppp1r2-ps4,
Ppp2r2d, Prrg4, Prss35, Rbx1-ps, Rest, Rigi, RP23-179K7.3, Rpl23a-ps3, Rpl29, Rpl3, Rpl35rt, Rpl36-ps12, Rpl37rt, Rpl5, Rplp0-ps1, Rps11-ps5, Rps13, Rps15a-ps5, Rps15a-ps7, Rps2-ps6, Rps25-ps1, Rps3a3, Rpsa-ps10, Rtraf-ps, Sap18,
Scarb2, Sephs1, Setx, She, Sinhcaf, Slc35g1, Snf8, Socs2, Sox2, Spaar, Stx3, Styxl2, Syk, Taf9, Tapbpl, Tdg-ps, Tenm3, Tet2, Tfap2c, Tma7, Tmt1a3, Tnrc6c, Tns3, Trh, Trim2,
Trim71, Trmt44, Uba52, Ubl3, Unc13d, Usp50, Wsb2, Zbtb38, Zbtb45, Zdhhc21, Zfp1009, Zfp12, Zfp141, Zfp488, Zfp532, Zfp59, Zfp607b, Zfp626, Zfp729a, Zfp850, Zfp970, Zfp971, Zfp980, Zfp986, Zfp989

Study: GSE85627
